Organism: Homo sapiens
Source: Harmonizome dataset CM4AI KOLF21J CRISPRi Gene Perturbation Atlas
Set type: gene perturbation
Association: gene-gene perturbation associations by differential expression of gene A following perturbation of gene B
Measurement: gene expression by RNA-seq

Increased expression (208):
GPR149 COL9A2 PITX3 SCIN SFRP4 IMPG1 DOK2 PPBP MYADML2 HPD IL21R KLHL34 GPR12 LY6G5C KCNK15 NANOS3 NANOS2 CDKN2B SSTR1 APOA2 SKOR2 SLC26A1 TMPRSS11A HLF FOLR1
INHBB ALB ALK SLC6A2 ZNF503 FOLR2 PBOV1 CFAP54 OC90 HBZ CRYGB PTK6 BFSP2 MYO1G MYL7 B3GALT2 ABCG4 NRROS FLI1 TAL2 SLC23A3 OR52E8 LYZL6 GFI1 ADGB
BIRC3 ITIH2 GJA5 OR56B2 DNAAF1 KRT80 ASB4 WNT16 SMTNL1 CNTN6 MOV10L1 PGA5 MYH6 ZNF726 CES4A EXOC1L EZHIP JAML GK3 ANGPTL8 VSIR H2BC1 NECTIN4 NLK SAA4
CPED1 FAM3D ZNF98 SLC22A11 SYCP2 PCDHA8 PDILT HNF4A ELAVL4 ATP13A4 TM6SF1 PCK1 ARHGEF38 ZAN AWAT1 DMBX1 DAO TNFRSF19 OAS3 GJA9 CMTM5 LCN2 FAM177B CD244 HUS1B
ALDH3B1 TRIM50 PCDHGA7 FOXE1 CDHR4 NOX1 PAG1 ZP2 MBOAT4 NPPA GRIN1 EDN1 CST9 CLRN1 EVPLL TEKT1 TEX19 KCNA7 CPN2 WNT10B MEPE PLA2G5 ZNF831 GCNT3 OR52N2
NKX6-1 LGALS13 P2RX6 PCDHA13 OR10AG1 SLCO2B1 ZNF750 PRSS38 INSM1 LRRC25 PHACTR3 CYP3A43 ADGRF5 ROM1 CLCA1 LCP2 ITPKA FOXP3 ST18 ITGAL ADRA1B SLX1A HEPN1 PPP1R3G C5orf46
SLC7A4 TSPAN32 FAM25A PLGLB2 MAGEB17 TMIGD3 ZMYND10 PLGLB1 ZNF322 TMEM278 HLTF TYW1 FKBPL SRSF12 CETN2 POLR1E RNF212B SLC30A6 NR1D1 NEIL1 TOP3B PTPN14 BAZ1B CDCA3 MGLL
TRUB1 FASTK RAB11B ANK2 RNF112 COPS3 PLCH1 LCORL GYPE DUSP15 DLX4 RALGPS2 ERF BCAP31 GATM TGFB3 TMEM150B CP ALX3 TAC1 C6orf52 ZNF565 TEKT5 DDX49 PAFAH1B1
EMC9 TNFSF11 EID2B CLDN11 PRKG1 PAK1 ANKRD12 TTLL6

Decreased expression (132):
AKAP3, SEMA7A, C2CD4C, ZNF488, KCNJ11, HLA-DOB, FBXO15, IFI6, EGFLAM, ISM2, DNAI2, MPZL2, TTBK1, STAR, TMC8, CHAD, AKAP14, MYBPC1, AZU1, ASB12, SLC9C2, CD68, BBS5, TSPAN16, TEX53,
CMKLR2, LGALS14, TAF9B, REP15, TEX29, GH2, TEX11, UPK1A, OPLAH, SEMA3G, ANKS3, CALCR, USP35, AACS, KIAA0319L, MAP1LC3A, MTM1, WIZ, CNN1, GALNT3, NFKBIB, CHSY1, SLC35A1, POLR1A, MIMS2,
RFXANK, CDK3, PYCR3, PPP2R5C, ZNF174, RNASEK, RPS6KL1, FUOM, AARSD1, KIRREL2, H4C1, CADM4, PADI2, CD300A, WHR1, ESRP1, GDAP1, TIMM21, FLT4, MICA, CBX4, CENPB, AGBL1, TCL1B, SNAP25,
NINJ2, NREP, SLC67A1, TAF6L, CCL26, ANKH, SLC41A3, SPTY2D1, PPFIA4, BNIP3, FASTKD5, KMT2A, SHF, STK39, ZNF124, ARNT, H6PD, HINT1, ZNF251, MRPL9, LRRTM3, AHR, BICRA, WDR83, ME1,
THAP7, CHRNA7, SLC35A3, GSTCD, RPL27, AKR1C1, MCF2L2, SNRPG, COPS7A, PGAM1, PARD6A, TSN, E4F1, INTS7, IFFO2, FBXO8, C2orf42, ZNF182, SSH2, YTHDF1, STX1B, FAM234A, NABP1, SYMPK, HIF1A,
ZNF875, DHX32, MT1E, KCTD9, MED29, SOAT1, GGCX

Gene set: PLXNA1
plexin A1.  (NCBI Entrez Gene Database, 5361)
